Organism: Homo sapiens
Source: Harmonizome dataset Tahoe Therapeutics Tahoe 100M Perturbation Atlas
Set type: drug perturbation
Association: gene-drug perturbation associations by differential expression of gene following drug perturbation
Measurement: gene expression by RNA-seq

Increased expression (100):
- RPS12 (ribosomal protein S12)
- CEACAM5 (CEA cell adhesion molecule 5)
- HSP90B1 (heat shock protein 90 beta family member 1)
- PTMA (prothymosin alpha)
- FTL (ferritin light chain)
- RPL37A (ribosomal protein L37a)
- RPS8 (ribosomal protein S8)
- RPLP1 (ribosomal protein lateral stalk subunit P1)
- HSP90AA1 (heat shock protein 90 alpha family class A member 1)
- RPL35A (ribosomal protein L35a)
- TMSB10 (thymosin beta 10)
- NDRG1 (N-myc downstream regulated 1)
- LMO7 (LIM domain 7)
- RPS3 (ribosomal protein S3)
- RPL4 (ribosomal protein L4)
- TPT1 (tumor protein, translationally-controlled 1)
- FTH1 (ferritin heavy chain 1)
- MXI1 (MAX interactor 1, dimerization protein)
- RPL5 (ribosomal protein L5)
- ATP8B1 (ATPase phospholipid transporting 8B1)
- RPL34 (ribosomal protein L34)
- SRRM2 (serine/arginine repetitive matrix 2)
- RPLP2 (ribosomal protein lateral stalk subunit P2)
- MUC6 (mucin 6, oligomeric mucus/gel-forming (gene/pseudogene))
- AREG (amphiregulin)
- CALM2 (calmodulin 2)
- RPL9 (ribosomal protein L9)
- B2M (beta-2-microglobulin)
- SEMA3B (semaphorin 3B)
- HSP90AB1 (heat shock protein 90 alpha family class B member 1)
- ATF4 (activating transcription factor 4)
- RPS14 (ribosomal protein S14)
- SERPINB1 (serpin family B member 1)
- JUP (junction plakoglobin)
- RPL26 (ribosomal protein L26)
- LOC112694756 (uncharaterized LOC112694756)
- RPS17 (ribosomal protein S17)
- PSD3 (pleckstrin and Sec7 domain containing 3)
- OCIAD2 (OCIA domain containing 2)
- MT2A (metallothionein 2A)
- ANKRD12 (ankyrin repeat domain 12)
- ENO2 (enolase 2)
- ACTG1 (actin gamma 1)
- RPL27 (ribosomal protein L27)
- DCBLD2 (discoidin, CUB and LCCL domain containing 2)
- ENO1 (enolase 1)
- RPL12 (ribosomal protein L12)
- MYDGF (myeloid derived growth factor)
- RPL36 (ribosomal protein L36)
- KRT17 (keratin 17)
- GOLGA4 (golgin A4)
- ZNF503 (zinc finger protein 503)
- EIF1 (eukaryotic translation initiation factor 1)
- RACK1 (receptor for activated C kinase 1)
- CALR (calreticulin)
- LGALS3 (galectin 3)
- MYO1E (myosin IE)
- RPS19 (ribosomal protein S19)
- RPS6 (ribosomal protein S6)
- BNIP3L (BCL2 interacting protein 3 like)
- RPS2 (ribosomal protein S2)
- RPS27 (ribosomal protein S27)
- RPL30 (ribosomal protein L30)
- S100P (S100 calcium binding protein P)
- TLN1 (talin 1)
- BMP4 (bone morphogenetic protein 4)
- PGM3 (phosphoglucomutase 3)
- RPL31 (ribosomal protein L31)
- ISG15 (ISG15 ubiquitin like modifier)
- KRT19 (keratin 19)
- LDHA (lactate dehydrogenase A)
- UQCRB (ubiquinol-cytochrome c reductase binding protein)
- RPL37 (ribosomal protein L37)
- DNAJC3 (DnaJ heat shock protein family (Hsp40) member C3)
- RPL18 (ribosomal protein L18)
- ERBB3 (erb-b2 receptor tyrosine kinase 3)
- NUCB2 (nucleobindin 2)
- CAP1 (cyclase associated actin cytoskeleton regulatory protein 1)
- ERO1A (endoplasmic reticulum oxidoreductase 1 alpha)
- PPIL4 (peptidylprolyl isomerase like 4)
- RB1CC1 (RB1 inducible coiled-coil 1)
- RPS29 (ribosomal protein S29)
- GOLGB1 (golgin B1)
- PPP1R15A (protein phosphatase 1 regulatory subunit 15A)
- ASPH (aspartate beta-hydroxylase)
- ADM (adrenomedullin)
- RPS20 (ribosomal protein S20)
- VEGFA (vascular endothelial growth factor A)
- BHLHE40 (basic helix-loop-helix family member e40)
- TMBIM1 (transmembrane BAX inhibitor motif containing 1)
- TFF1 (trefoil factor 1)
- TUG1 (taurine up-regulated 1)
- CALM1 (calmodulin 1)
- CIRSR (corepressor of RBPJ and splicing regulator)
- GSTP1 (glutathione S-transferase pi 1)
- NACA (nascent polypeptide associated complex subunit alpha)
- RPL23 (ribosomal protein L23)
- SERPINB2 (serpin family B member 2)
- RPL19 (ribosomal protein L19)
- PNRC1 (proline rich nuclear receptor coactivator 1)

Decreased expression (100):
NPSR1 NALF1 CEMIP GPHN AGAP1 ITGA6 SLC7A11 SLC12A2 GRIN2B GMDS HSPA5 ALCAM ANKRD17 PIGR TRIM2 CD55 CANX ZCCHC7 BIRC6 AHNAK PDE4D ITPR2 ANTXR2 GNAQ SEC31A
FBXW7 BCKDHB MSI2 MED13L ATP1B1 YWHAZ CCNY GAPDH GREB1L LPP NFIA IMMP2L RAD51B HSD17B12 SAMD5 RNF43 MDM2 KDM4C MON2 PATJ SCD MYO1D SLC35F3 KRT8 BCAT1
SERINC5 LRBA APBB2 UBE2H CTBP2 FHIT ANKRD10 CDK13 DENND1A NAB1 EXOC4 DLGAP1 HNRNPU PTPRK MAML3 MBD5 ETV6 PPARG RNF217 TAS2R14 CD46 RAB1A IARS1 MECOM EHF
FUT8 PPP2R2A ARHGAP32 GFPT1 TSC22D1 ASCC3 ANXA2 ARB2A PKP2 SENP6 SLCO3A1 MLEC BAZ2B SNTB1 FRYL EEPD1 EHBP1 ARHGAP6 UBE3C EIF4G2 ZNF644 ANKRD11 PCCA USP34 CDC42BPA

Set: SBI-0640756_LS 180
SBI-0640756 perturbation in LS 180 cell line (Tahoe Therapeutics)
